Organism: Homo sapiens
Source: Harmonizome dataset CMAP Signatures of Differentially Expressed Genes for Small Molecules
Set type: small molecule perturbation
Association: gene-small molecule associations by differential expression of gene following small molecule perturbation
Measurement: gene expression by microarray

Increased expression (99):
ACACB, ACOX1, ADGRE1, AGPAT3, AGT, AKAP10, ALDH1L1, ALDH3B1, ALOX12, ALPG, ASPSCR1, ATF6B, ATP6V0A2, B4GALT1, BACE1, BLZF1, BTG2, CACNA1I, CALM1, CAMSAP2, CCT8, CDS2, COMMD4, CPVL, CTSZ,
DCAKD, DHRS11, DIAPH2-AS1, DNAJA4, DNASE2, ENTPD7, FBXO2, FCAR, FKBP8, FOXC1, GK, H2AX, HEMK1, HOXC8, IGHMBP2, IGL, ISG20, JUND, KIAA0087, KIAA0319L, KLF6, KSR1, LMF2, MDM2, MICOS10P1,
MMP25, MRNIP, NAGPA, NF2, NFATC1, NPR2, NRP1, OR10J1, PAFAH2, PAOX, PIP5K1A, PLCD1, PLK3, PLK4, PLPPR2, PNPLA4, POLG, PPP4R3A, PVR, PYGB, RASGRP2, RBCK1, RCAN3, RPL10, SENP5,
SHB, SHFL, SHOX2, SLC12A9, SLC16A3, SMA4, SMCO4, SOS2, SPAG1, SPTB, SSBP3, ST6GALNAC2, STRN, SULT1A2, TAX1BP3, TCF7L2, TMEM231, TNS1, TRAF1, UTP14A, UTRN, XRCC6, ZNF254, ZNF688

Decreased expression (100):
ADAP2, ADPRM, ARHGAP10, ARHGAP4, ASB7, ATP8B1, B3GNT1, BAHCC1, BAMBI, BBS10, BICRA, CALCOCO1, CAPN15, CDKN1A, CDKN2D, CGRRF1, CHML, CHST10, CLEC4E, CPSF7, CXCL2, DBF4B, DDB2, DENND1C, DGAT1,
DOK1, DVL1, ELP6, ERN2, ETV4, FAM114A2, FAM50B, FANCF, FBXL7, FGGY, GBF1, GPALPP1, GPR27, GRINA, IFT56, KIF13B, KLHDC4, LILRB4, LMBR1L, MACROD1, MAP7D3, MBTD1, MICALL1, MPDU1, MRM1,
MUL1, MX2, MYBBP1A, MYL5, NFRKB, NME6, NOC4L, NPIPB15, NR1D2, PAQR4, PHKG2, PIEZO1, POLA2, PRAF2, PTGES2, RBM38, REEP4, RNF121, S100A12, SASH3, SCRIB, SIPA1, SLC25A10, SLC25A22, SLC38A6,
SNHG20, SNHG3, SRD5A3, ST3GAL5, TAF1A, TERT, TMA16, TNFSF13, TRMT2A, TSPYL2, TSR2, TTF2, UBP1, URGCP, XPNPEP3, XYLT2, ZBTB44, ZMAT5, ZNF14, ZNF282, ZNF37BP, ZNF528, ZNF529, ZNF665, ZNF747

Set: nordihydroguaiaretic acid-1164
